H1-8
Homo sapiens, CM4AI KOLF21J CRISPRi Gene Perturbation Atlas, Harmonizome

Up-regulated genes (206):
ALDOB, ANK2, ANKRD62, ANKRD63, ANXA10, APLN, ARHGAP36, ARSL, ASIC4, ATPSCKMT, C15orf62, C16orf96, C1orf162, C3AR1, C7orf33, C8orf89, CAMK2A, CAPZB, CCDC141, CCDC87, CEACAM16, CELA3B, CFAP298, CIMIP2C, CLEC18B,
CLEC4D, CLEC7A, CLEC9A, CMA1, CNTN6, COX8C, COXFA4L3, CPA3, CPHXL2, CSF1R, CX3CL1, CXCL16, CXorf65, CYP27B1, CYP4F22, DCAF8L2, DDC, DMRTC1B, DNA2, DRC1, DRC11L, DUXB, EDN3, EGR2, ELK3,
EOMES, EPPIN, ERAP2, F7, FAM81B, FJX1, FNDC1, FNDC8, FOXP3, FPR2, FRMD8, GARS1, GAS2L2, GIT2, GLG1, GLRX5, GMFB, GOLGA6D, GOLGA6L2, GPD1, GPRASP3, H2AC4, H2BC21, H2BW1, HABP2,
HBG1, HKDC1, HMX1, IL27, IL9R, INSM1, ISCU, ITGA8, ITGB5, JCHAIN, JUNB, KCNA1, KCNJ5, KCNJ9, KCNK9, KIDINS220, KLF9, KLRF1, KRT77, KRT78, KRT83, LAPTM5, LGALS4, LHFPL4, LITAFD,
LPAR5, LRIT3, LST1, LTBP1, MAGEA12, MGP, MIOX, MORC1, MOS, MS4A3, MSANTD5, MUCL1, NCF1, NEBL, NECTIN4, NFAT5, NHLH1, NID2, NOS1AP, NR0B1, NR1I3, NT5DC4, OAS1, OR10G3, OR1L6,
OR2J3, OR4D10, OR52P1, OR56B1, OSR2, OXT, PAFAH1B2, PAX3, PCDH15, PCSK2, PDCD1LG2, PEAR1, PF4V1, PLA2G2A, PLD4, PLGLB1, PMAIP1, PMP2, PPFIBP1, PPP1R1C, PRTN3, PTGER4, PTGS1, PTPN12, PUS3,
RAD51AP2, RBMXL3, REP15, RGS4, RIIAD1, RNF152, RTP3, S100G, SACK1B, SAMD15, SAMD8, SELPLG, SERPINA11, SERPINA6, SHLD1, SIX3, SLC28A2, SLC46A2, SLC6A7, SOWAHB, SP9, SPATA3, SPEM1, SPHK2, SPINT3,
SSTR1, TENT5B, TGFB2, TKTL2, TLDC2, TM4SF20, TMEM106A, TMEM191C, TMEM236, TMEM62, TMEM68, TMEM91, TNNI2, TPTE, TSPAN19, TSPAN3, UMODL1, URAD, UTS2R, VAV1, VAX2, VSIR, WDR87, WDR93, WDSUB1,
XRCC2, ZFYVE28, ZNF132, ZNF503, ZNF804B, ZSCAN4
